# CPC007 HA1E 24H-ncgc00183371-01-10.0

Organism: Homo sapiens
Source: Enrichr library LINCS L1000 Chem Pert
Set type: genes differentially expressed after treatment with a drug or compound
Resource: https://clue.io/

Up-regulated or higher (133):
ABCA4, ABCC6, ACAT2, ADAM20, ADCY2, ADD3, ADH5, ADSL, AFF1, AHR, AKAP13, AKR1B1, ALDH1L1, ALDH4A1, ALDH9A1, ALDOA, ANK1, ANKMY1, APOA1, APOE, APOF, APOOL, ARHGAP35, ARMC6, ASCL3,
ASGR2, ASMTL, ASRGL1, ATXN2L, ATXN7L1, BABAM2, BAP1, BBIP1, BBS9, BTD, C19orf53, C2CD5, C2orf72, CA3, CAMK2G, CASC3, CAV1, CAV2, CBLL1, CCDC177, CCDC69, CCR9, CD40, CD53, CD55,
CDC42EP1, CDHR1, CENPN, CEP76, CEP83, CHCHD7, CHRD, CLCNKB, CLEC1B, CMAS, CNOT1, CRY2, CST6, CYP2E1, DBP, DCAF11, DCK, DDB2, DGCR6L, DIPK2B, DPF2, DYRK2, ELK1, FAM163A, FAM182B,
FOXG1, FXR1, GADD45B, GHR, GNL3L, GOLGA1, GTF2H3, GUCY1B1, GUSB, GUSBP11, GYS1, H2BC8, HADHA, HDC, HEMK1, HMGXB4, HTR3A, HUNK, HUS1, IFT122, IGFBP1, IL13RA1, IL16, INF2, INPP5B,
ISYNA1, ITGBL1, JPT2, KDR, KHSRP, KIR2DS5, LIG3, LMO4, LOXL1, MAPRE3, MPC2, MTF2, NKAPD1, NR1H2, NUP214, PPP1R17, PPP2R5D, PPP3CB, PSMB8, PTPRF, RBM15B, RTN3, SIRT3, SNCA, STAMBP,
STIMATE, TAF4, TANK, TLCD3A, TRPM3, UBE2C, XPNPEP2, ZWINT

Down-regulated or lower (68):
- CEACAM3 (CEA cell adhesion molecule 3)
- PPWD1 (peptidylprolyl isomerase domain and WD repeat containing 1)
- VPS26C (VPS26 endosomal protein sorting factor C)
- DPP6 (dipeptidyl peptidase like 6)
- SNTB2 (syntrophin beta 2)
- HGF (hepatocyte growth factor)
- NIPSNAP1 (nipsnap homolog 1)
- ABCG1 (ATP binding cassette subfamily G member 1)
- ACSL5 (acyl-CoA synthetase long chain family member 5)
- CR2 (complement C3d receptor 2)
- CDC14B (cell division cycle 14B)
- BAD (BCL2 associated agonist of cell death)
- AIMP2 (aminoacyl tRNA synthetase complex interacting multifunctional protein 2)
- SPR (sepiapterin reductase)
- CEND1 (cell cycle exit and neuronal differentiation 1)
- CHEK1 (checkpoint kinase 1)
- ATP6V1D (ATPase H+ transporting V1 subunit D)
- PVR (PVR cell adhesion molecule)
- GTF2A1 (general transcription factor IIA subunit 1)
- LPGAT1 (lysophosphatidylglycerol acyltransferase 1)
- TMEM109 (transmembrane protein 109)
- AGRN (agrin)
- APAF1 (apoptotic peptidase activating factor 1)
- ACTR5 (actin related protein 5)
- CD28 (CD28 molecule)
- HROB (homologous recombination factor with OB-fold)
- AKIRIN2-AS1
- ATF7IP (activating transcription factor 7 interacting protein)
- BORCS6 (BLOC-1 related complex subunit 6)
- SEC61A2 (SEC61 translocon subunit alpha 2)
- ERBIN (erbb2 interacting protein)
- CCL5 (C-C motif chemokine ligand 5)
- HUWE1 (HECT, UBA and WWE domain containing E3 ubiquitin protein ligase 1)
- ATP5MJ (ATP synthase membrane subunit j)
- CDK5RAP3 (CDK5 regulatory subunit associated protein 3)
- BCL10 (BCL10 immune signaling adaptor)
- CD84 (CD84 molecule)
- CAPNS1 (calpain small subunit 1)
- OXCT1 (3-oxoacid CoA-transferase 1)
- PGRMC1 (progesterone receptor membrane component 1)
- CDC42 (cell division cycle 42)
- ANKRD36BP2 (ankyrin repeat domain 36B pseudogene 2)
- BBS4 (Bardet-Biedl syndrome 4)
- CAPRIN1 (cell cycle associated protein 1)
- RECK (reversion inducing cysteine rich protein with kazal motifs)
- AOX1 (aldehyde oxidase 1)
- ATG4B (autophagy related 4B cysteine peptidase)
- UTP25 (UTP25 small subunit processome component)
- AKR1A1 (aldo-keto reductase family 1 member A1)
- RPN1 (ribophorin I)
- EHMT1 (euchromatic histone lysine methyltransferase 1)
- BTN3A1 (butyrophilin subfamily 3 member A1)
- PAICS (phosphoribosylaminoimidazole carboxylase and phosphoribosylaminoimidazolesuccinocarboxamide synthase)
- COL1A1 (collagen type I alpha 1 chain)
- DTNB (dystrobrevin beta)
- DICER1 (dicer 1, ribonuclease III)
- NR2E3 (nuclear receptor subfamily 2 group E member 3)
- CAPN1 (calpain 1)
- DRP2 (dystrophin related protein 2)
- MTCL1 (microtubule crosslinking factor 1)
- BMP1 (bone morphogenetic protein 1)
- H3-3B (H3.3 histone B)
- DAXX (death domain associated protein)
- COPZ1 (coat protein complex I subunit zeta 1)
- MAN2B1 (mannosidase alpha class 2B member 1)
- IKBKE (inhibitor of nuclear factor kappa B kinase subunit epsilon)
- PPAN (peter pan homolog)
- SMNDC1 (survival motor neuron domain containing 1)
